GSE115328_6_v_7_lenalidomide_human
Homo sapiens, Harmonizome dataset RummaGEO Drug Perturbation Signatures

osucll dmso 0 5h rep timepoint (h) 5 dose (micromolar) osu cll cell line vs osucll cc122 0.1 24h rep timepoint (h) 24 dose (micromolar) osu cll cell line (RummaGEO, )

Study: GSE115328
Link: https://rummageo.com/term-search?q=GSE115328
Set type: drug perturbation
Association: gene-drug perturbation associations by differential expression of gene following drug perturbation
Measurement: gene expression by RNA-seq

Increased expression (133):
- ABCA7 (ATP binding cassette subfamily A member 7)
- ACCS (1-aminocyclopropane-1-carboxylate synthase homolog (inactive))
- ACSS2 (acyl-CoA synthetase short chain family member 2)
- ALPK1 (alpha kinase 1)
- AP3M2 (adaptor related protein complex 3 subunit mu 2)
- APOL6 (apolipoprotein L6)
- ARGLU1 (arginine and glutamate rich 1)
- ARHGAP18 (Rho GTPase activating protein 18)
- ATG16L2 (autophagy related 16 like 2)
- B3GNT2 (UDP-GlcNAc:betaGal beta-1,3-N-acetylglucosaminyltransferase 2)
- BIVM-ERCC5 (BIVM-ERCC5 readthrough)
- BSPRY (B-box and SPRY domain containing)
- BTN3A1 (butyrophilin subfamily 3 member A1)
- BTN3A3 (butyrophilin subfamily 3 member A3)
- CACNB3 (calcium voltage-gated channel auxiliary subunit beta 3)
- CARMIL3 (capping protein regulator and myosin 1 linker 3)
- CBR4 (carbonyl reductase 4)
- CCDC50 (coiled-coil domain containing 50)
- CHI3L1 (chitinase 3 like 1)
- CHRDL1 (chordin like 1)
- CLDN12 (claudin 12)
- CMKLR1 (chemerin chemokine-like receptor 1)
- CORO6 (coronin 6)
- CPA2 (carboxypeptidase A2)
- CRTAP (cartilage associated protein)
- CRYBG1 (crystallin beta-gamma domain containing 1)
- CSF1R (colony stimulating factor 1 receptor)
- DENND10 (DENN domain containing 10)
- DENND2B (DENN domain containing 2B)
- DHX58 (DExH-box helicase 58)
- DTHD1 (death domain containing 1)
- EIF2AK4 (eukaryotic translation initiation factor 2 alpha kinase 4)
- ELOVL7 (ELOVL fatty acid elongase 7)
- ENG (endoglin)
- ETV7 (ETS variant transcription factor 7)
- FAABTP (fatty acid amide binding transmembrane protein)
- FBXL5 (F-box and leucine rich repeat protein 5)
- FBXO33 (F-box protein 33)
- FCGR2A (Fc gamma receptor IIa)
- FCRLB (Fc receptor like B)
- FXYD7 (FXYD domain containing ion transport regulator 7)
- GALNT6 (polypeptide N-acetylgalactosaminyltransferase 6)
- GCH1 (GTP cyclohydrolase 1)
- GLDC (glycine decarboxylase)
- GLYAT (glycine-N-acyltransferase)
- GPM6A (glycoprotein M6A)
- GSDMB (gasdermin B)
- HES7 (hes family bHLH transcription factor 7)
- IFIT3 (interferon induced protein with tetratricopeptide repeats 3)
- IFITM3 (interferon induced transmembrane protein 3)
- ILDR1 (immunoglobulin like domain containing receptor 1)
- IRF2 (interferon regulatory factor 2)
- ITGAM (integrin subunit alpha M)
- JMJD7 (jumonji domain containing 7)
- KCTD16 (potassium channel tetramerization domain containing 16)
- KIAA0513 (KIAA0513)
- KLF9 (KLF transcription factor 9)
- KLHL33 (kelch like family member 33)
- LAMC2 (laminin subunit gamma 2)
- LDAF1 (lipid droplet assembly factor 1)
- LGALS3BP (galectin 3 binding protein)
- LHFPL1 (LHFPL tetraspan subfamily member 1)
- LPCAT4 (lysophosphatidylcholine acyltransferase 4)
- LRRC37B (leucine rich repeat containing 37B)
- LRRCC1 (leucine rich repeat and coiled-coil centrosomal protein 1)
- MCTP2 (multiple C2 and transmembrane domain containing 2)
- MINDY1 (MINDY lysine 48 deubiquitinase 1)
- MMP14 (matrix metallopeptidase 14)
- MOV10 (Mov10 RNA helicase)
- MPZL2 (myelin protein zero like 2)
- MUSK (muscle associated receptor tyrosine kinase)
- MYO3B (myosin IIIB)
- MYO5C (myosin VC)
- NDRG3 (NDRG family member 3)
- NIBAN3 (niban apoptosis regulator 3)
- NIPSNAP3B (nipsnap homolog 3B)
- NMNAT2 (nicotinamide nucleotide adenylyltransferase 2)
- NMRK1 (nicotinamide riboside kinase 1)
- OAS2 (2'-5'-oligoadenylate synthetase 2)
- OAS3 (2'-5'-oligoadenylate synthetase 3)
- PAPLN (papilin, proteoglycan like sulfated glycoprotein)
- PARP9 (poly(ADP-ribose) polymerase family member 9)
- PCGF2 (polycomb group ring finger 2)
- PECAM1 (platelet and endothelial cell adhesion molecule 1)
- PGGHG (protein-glucosylgalactosylhydroxylysine glucosidase)
- PHF21A (PHD finger protein 21A)
- PHF7 (PHD finger protein 7)
- PHTF1 (putative homeodomain transcription factor 1)
- POU2AF1 (POU class 2 homeobox associating factor 1)
- PRIMPOL (primase and DNA directed polymerase)
- PRR11 (proline rich 11)
- PRTFDC1 (phosphoribosyl transferase domain containing 1)
- PYROXD2 (pyridine nucleotide-disulphide oxidoreductase domain 2)
- RAB3D (RAB3D, member RAS oncogene family)
- RALB (RAS like proto-oncogene B)
- RASSF4 (Ras association domain family member 4)
- RBMS2 (RNA binding motif single stranded interacting protein 2)
- RDH5 (retinol dehydrogenase 5)
- RIN2 (Ras and Rab interactor 2)
- RNF43 (ring finger protein 43)
- SALL2 (spalt like transcription factor 2)
- SCD (stearoyl-CoA desaturase)
- SCGB1D1 (secretoglobin family 1D member 1)
- SDCBP (syndecan binding protein)
- SFXN3 (sideroflexin 3)
- SH3BGRL (SH3 domain binding glutamate rich protein like)
- SHTN1 (shootin 1)
- SIAE (sialic acid acetylesterase)
- SLC18B1 (solute carrier family 18 member B1)
- SLC26A6 (solute carrier family 26 member 6)
- SLC44A1 (solute carrier family 44 member 1)
- SLC9A9 (solute carrier family 9 member A9)
- SOWAHB (sosondowah ankyrin repeat domain family member B)
- SOX2 (SRY-box transcription factor 2)
- SPATS2 (spermatogenesis associated serine rich 2)
- ST7L (suppression of tumorigenicity 7 like)
- STAT1 (signal transducer and activator of transcription 1)
- STAT2 (signal transducer and activator of transcription 2)
- STING1 (stimulator of interferon response cGAMP interactor 1)
- STOM (stomatin)
- SUCLG2 (succinate-CoA ligase GDP-forming subunit beta)
- SV2A (synaptic vesicle glycoprotein 2A)
- TMEM107 (transmembrane protein 107)
- TNFSF10 (TNF superfamily member 10)
- TNFSF13 (TNF superfamily member 13)
- TRIM6-TRIM34 (TRIM6-TRIM34 readthrough)
- TWSG1 (twisted gastrulation BMP signaling modulator 1)
- UBA7 (ubiquitin like modifier activating enzyme 7)
- VCL (vinculin)
- WIPI1 (WD repeat domain, phosphoinositide interacting 1)
- YPEL5 (yippee like 5)
- ZNF385A (zinc finger protein 385A)
- ZNF816-ZNF321P (ZNF816-ZNF321P readthrough)

Decreased expression (78):
- ACKR3 (atypical chemokine receptor 3)
- ACTL7B (actin like 7B)
- ANKLE1 (ankyrin repeat and LEM domain containing 1)
- ANP32D (acidic nuclear phosphoprotein 32 family member D)
- BCL2L1 (BCL2 like 1)
- CAVIN2 (caveolae associated protein 2)
- CBFA2T3 (CBFA2/RUNX1 partner transcriptional co-repressor 3)
- CCL22 (C-C motif chemokine ligand 22)
- CCNA1 (cyclin A1)
- CCNI2 (cyclin I family member 2)
- CD151 (CD151 molecule (Raph blood group))
- CD96 (CD96 molecule)
- CERS1 (ceramide synthase 1)
- CFAP46 (cilia and flagella associated protein 46)
- CIMIP2C (ciliary microtubule inner protein 2C)
- CLCF1 (cardiotrophin like cytokine factor 1)
- CLN6 (CLN6 transmembrane ER protein)
- CLPSL2 (colipase like 2)
- DBNDD1 (dysbindin domain containing 1)
- DDX19A (DEAD-box helicase 19A)
- DNAJB1 (DnaJ heat shock protein family (Hsp40) member B1)
- FAM78B (family with sequence similarity 78 member B)
- FBRSL1 (fibrosin like 1)
- FHOD1 (formin homology 2 domain containing 1)
- FOLH1 (folate hydrolase 1)
- FOSL1 (FOS like 1, AP-1 transcription factor subunit)
- FSTL3 (follistatin like 3)
- GALNT15 (polypeptide N-acetylgalactosaminyltransferase 15)
- GLUL (glutamate-ammonia ligase)
- GTF2IRD2B (GTF2I repeat domain containing 2B)
- HPGD (15-hydroxyprostaglandin dehydrogenase)
- HR (HR lysine demethylase and nuclear receptor corepressor)
- HSPA1B (heat shock protein family A (Hsp70) member 1B)
- IGSF22 (immunoglobulin superfamily member 22)
- ITFG2 (integrin alpha FG-GAP repeat containing 2)
- KAZN (kazrin, periplakin interacting protein)
- KCNH7 (potassium voltage-gated channel subfamily H member 7)
- KHDRBS3 (KH RNA binding domain containing, signal transduction associated 3)
- LMNB2 (lamin B2)
- LPCAT1 (lysophosphatidylcholine acyltransferase 1)
- LRTM2 (leucine rich repeat transmembrane protein 2)
- MAL2 (mal, T cell differentiation protein 2)
- MANEAL (mannosidase endo-alpha like)
- MFSD2A (MFSD2 lysolipid transporter A, lysophospholipid)
- MKNK2 (MAPK interacting serine/threonine kinase 2)
- MOB3A (MOB kinase activator 3A)
- MRC1 (mannose receptor C-type 1)
- NECTIN1 (nectin cell adhesion molecule 1)
- NFKB2 (nuclear factor kappa B subunit 2)
- NFKBIA (NFKB inhibitor alpha)
- NFKBID (NFKB inhibitor delta)
- PCDHA11 (protocadherin alpha 11)
- PRNP (prion protein (Kanno blood group))
- PRR29 (proline rich 29)
- PRR33 (proline rich 33)
- PRRT3 (proline rich transmembrane protein 3)
- PRSS2 (serine protease 2)
- PSG3 (pregnancy specific beta-1-glycoprotein 3)
- RASGRP2 (RAS guanyl releasing protein 2)
- RFTN1 (raftlin, lipid raft linker 1)
- RHOBTB2 (Rho related BTB domain containing 2)
- RHOF (ras homolog family member F, filopodia associated)
- RXRA (retinoid X receptor alpha)
- SERPINB2 (serpin family B member 2)
- SIRPA (signal regulatory protein alpha)
- SLC27A6 (solute carrier family 27 member 6)
- SLC43A3 (solute carrier family 43 member 3)
- SLC6A9 (solute carrier family 6 member 9)
- SLC9C2 (solute carrier family 9 member C2 (putative))
- STAT5A (signal transducer and activator of transcription 5A)
- STEAP3 (STEAP3 metalloreductase)
- TBX1 (T-box transcription factor 1)
- TLCD1 (TLC domain containing 1)
- TMEM120B (transmembrane protein 120B)
- TNFRSF18 (TNF receptor superfamily member 18)
- TNFRSF9 (TNF receptor superfamily member 9)
- UGT3A2 (UDP glycosyltransferase family 3 member A2)
- ZFTA (zinc finger translocation associated)
